Flumatinib (mesylate)_SK-MEL-2
Homo sapiens, Harmonizome dataset Tahoe Therapeutics Tahoe 100M Perturbation Atlas

Flumatinib (mesylate) perturbation in SK-MEL-2 cell line (Tahoe Therapeutics)

Set type: drug perturbation
Association: gene-drug perturbation associations by differential expression of gene following drug perturbation
Measurement: gene expression by RNA-seq

Increased expression (100):
FN1 HSPA5 HSP90AB1 HSP90B1 GBE1 MSI2 AKAP12 SPAG9 NPM1 MYH9 SERPINE2 GOLGA4 CLIP4 FMNL2 SPTBN1 KMT2E ERO1A PPFIA1 NAMPT NGLY1 FAM13A PGK1 HNRNPU NAP1L1 FNDC3B
GARS1 TPM3 SREBF2 YWHAZ CANX SLC39A11 KDM3A PRELID2 PABPC1 RPL3 VIM PPP1R15A MMP12 COPA RBPJ PDIA3 CHD1 ESYT2 NFE2L1 IL1RAP SET EGLN1 LDHA FLNA YEATS2
TFG CENPF HELZ PTMA RPS3 OGA LINGO2 CSDE1 BNIP3L P4HA1 SMG1 GNAI3 CTNNA1 FYN UBA6 BRWD3 ATP13A3 SETD5 FLNB PMEL PLEC LAMP2 MARK3 CAMTA1 PPFIBP1
UBE2O SRRM2 NUP58 ASPH HNRNPA2B1 ANLN AFDN PTTG1IP UBR5 TRIM33 DIP2C TPD52 RNF145 CTNNB1 AFF4 ARRDC3 HNRNPA1 PJA2 SRP54 CALR ADAM17 AKAP10 HSPD1 LEF1 KAZN

Decreased expression (100):
GAPDH MT2A IMMP2L FMN1 TMSB10 ICAM1 CCND1 POTEF SERPINA3 TM4SF1 MT1X FRMD5 RPS6 FRMD4A FTL RPLP1 ANKRD1 NRG3 RPS13 RUNX1 RPS21 NLGN1 SQSTM1 ZBTB20 TXNRD1
BPTF PHLDA1 RPL35A APOD RPL38 SIPA1L1 RPS23 ABL2 ANKRD28 RPLP2 HLA-B S100A9 COMMD10 BICD1 RPL32 LINC02798 TFPI2 VDAC1 TOB2 TPT1 HDAC9 RPL34 RPL19 ZNFX1 NDRG1
EGR1 RPS29 HSP90AA1 TP63 PITPNC1 RPS19 FOXP1 PCNX4 RPL27 IFI6 CD44 LGALS3BP S100A10 HLA-A RASAL2 PLSCR1 CYB5R3 PRRC2B TAPBP TBCA PPP2R3A RPS14 NAALADL2 CDK6 RPL31
TUBB4B CEMIP2 SOX6 RIGI GNAI2 WNT2B IFI44L IFIH1 RPS15 LAMTOR5 IFI16 ASAP1 ACTG1 RNF213 HELZ2 EIF2AK2 MYO9A MAML2 FER RPL28 AGO2 SHISA5 RPL9 IFIT3 SVIL
